AR KD HUMAN GSE22483 CREEDSID GENE 2194 UP
Homo sapiens, ChEA3 benchmark signatures

Content: genes that go up after a single transcription factor is knocked out, knocked down or overexpressed (GEO study)

Genes (251):
ABHD3, ACAA1, ACSL1, ACTB, ACTN4, ACTR10, ALAS1, ALDH9A1, ANK3, ANXA7, AP2M1, AP2S1, ARL6IP5, ARPC3, ATP5F1B, ATP5PB, ATP6AP1, ATP6V1E1, ATP6V1G1, AUH, B2M, BCAS2, BNIP3, BZW1, CANT1,
CAP1, CCNI, CDK2AP1, CDKN1B, CFL1, CHMP2A, CIAO2A, CLIC1, CLTC, CLU, COPB2, COQ5, COX7C, CTNNA1, CXCL10, CYC1, DBI, DCAF6, DDR1, DDX60, DIABLO, DNAJA2, DNAJC1, DPM1, DSP,
DSTN, DYNLL1, DYNLT3, ECH1, EEF1A1, EEF1A1P9, EFNA1, EME2, EMG1, ENC1, EPHX1, ERGIC2, ERP29, ETFA, FDFT1, FNTA, FTH1, FTH1P5, FTL, GABARAP, GAPDH, GLB1, GLO1, GNB1, GNS,
GPNMB, GPX1, GPX4, GRAMD1C, GTF2H2, GTF2H2C, GTF3C6, H1-2, H2AC19, H2AC6, H2BC12, H2BC12L, H2BC4, H2BC5, H2BC6, H2BC7, H2BC9, H3-3B, HADHB, HEBP2, HERC5, HERPUD1, HEXB, HIF1A, HLA-A,
HLA-C, HSP90AA1, HSPB1, ID1, ID2, ID3, IDH1, IDH2, IFI6, IFIT1, IFIT2, IFIT3, ISCU, ISG15, ITGAV, ITM2B, JUND, KLF4, KLHDC8B, KRT18, LAMP2, LAMTOR1, LAMTOR5, LAPTM4A, LASP1,
LRP11, MAGEA12, MAGEA2B, MAGEA3, MAGEA6, MAGED1, MAPK6, MCCC1, MCUR1, MFAP1, MGAT4B, MGST1, MICU2, MMADHC, MORF4, MORF4L1, MRFAP1, MT-CO1, MT-CO2, MT-ND3, MT-ND4, MYH9, MYL12A, MYL12B, MYL6,
NACA4P, NAT1, NCOA4, NDUFB4, NDUFS2, NEU1, NFKBIA, NOP10, NPC1, NPTN, OASL, OMA1, ORMDL2, P4HA2, P4HB, PFN1, PGAM1, PGM2, PHF23, PLXNB2, POMP, PPP1CA, PPP1CB, PPP1R15B, PSAP,
PSMA6, PSMB1, PSMB4, PSMB6, PSMC6, PSME1, RAB11A, RAB25, RAB9A, RAC1, RALB, RARS1, RDX, REEP5, RGL2, RHOC, RNF11, RNF149, RNF6, RPL23A, RPL27, RPL34, RPL39, RPL41, RPS18,
RSAD2, SAR1B, SAT1, SDCBP, SDF4, SELENBP1, SELENOP, SEPHS2, SERF1A, SERINC5, SF3B1, SHC1, SHTN1, SI, SIDT2, SLC39A6, SLC3A2, SNRPD3, SNX3, SPPL2A, SRP14, STUB1, SYAP1, TAX1BP1, TAX1BP3,
TCEAL4, TDP2, TM7SF2, TM9SF2, TMA7, TMBIM1, TMBIM6, TMEM126A, TMEM41A, TMEM41B, TMSB4X, TP53INP1, TPT1, TSG101, TST, TUFT1, TVP23B, UBC, ULBP2, UQCRC1, UQCRQ, WWP1, YME1L1, YWHAZ, ZFAND5,
ZNFX1
